Genes Down-Regulated In Genes Changed In Vehicle Treated Vs Untreated Friedreich Ataxia Patient Blood Cells GSE30933
Mus musculus, Enrichr library HDSigDB Mouse 2021

Study: GSE30933
Set type: gene signatures collected for Huntington's disease research
Resource: https://www.hdinhd.org/

Genes (167):
Abcb10, Abce1, Actn1, Acvr1, Ado, Ago2, Ahctf1, Anapc16, Aqp11, Arhgap12, Arhgap25, Asf1a, Asxl2, Atp6v1g1, Birc6, Bmi1, Bmyc, Bnip3, Btg1, Capn7, Casd1, Ccng1, Ccser2, Cd44, Cd47,
Cd55, Cdc42se2, Cdkn2aip, Cep135, Cep350, Cggbp1, Cnih1, Coch, Cpne1, Dcun1d1, Ddx3x, Ddx3y, Dek, Denr, Dyrk1a, Dyrk2, Eef1e1, Eif2ak3, Eif4a2, Elf1, Enoph1, Epc1, Ets1, Fam13b, Foxj3,
Foxp1, Galk2, Gatad2b, Gmcl1, Gna13, Ifrd1, Il6st, Ints6, Jmjd1c, Kat6b, Klf12, Klf9, Lclat1, Lef1, Leprotl1, Lmbrd1, Lonrf3, Lsm5, Map4, Mapk6, Marchf7, Mark2, Mat2b, Mcub, Mettl18,
Mff, Mrpl13, Mrpl32, Mrpl42, Msh6, Naa16, Nap1l1, Nbr1, Ncbp2, Nck2, Ndfip1, Nek1, Nin, Nol7, Nop58, Nt5e, Nufip2, Otud4, Oxr1, Paip2, Pak2, Papola, Papolb, Pcbd2, Pcf11,
Pcm1, Pcnp, Pdcd10, Phip, Pigc, Pip4p2, Plekha1, Plekhf2, Polr2b, Pphln1, Ppig, Ppp1cc, Ppp4r3b, R3hdm1, Rad21, Ranbp6, Rassf5, Rbm48, Recql, Rictor, Rpgr, Rps6kb1, Rrp15, Rsbn1l, Rsl24d1,
Ryk, S1pr1, Scoc, Sec62, Sephs1, Serp1, Slc25a40, Slc25a46, Slc35a3, Sltm, Smg1, Snrk, Sp4, Spin1, Stag2, Strap, Synj2, Taf5l, Taok1, Tapt1, Tfrc, Tmem154, Tnfrsf10b, Tomm20, Tra2a,
Tsen15, Tspyl5, Ttc27, Ube2d3, Ube2h, Ugcg, Usp1, Usp33, Usp48, Vamp7, Vbp1, Wdr82, Wdsub1, Ywhaq, Zcchc7, Zxdb, Zyg11b
